BRD-K69852452_7241-4207_HEPG2_6.0_h_10.0_um
Homo sapiens, Harmonizome dataset LINCS L1000 CMAP Signatures of Differentially Expressed Genes for Small Molecules

Set type: small molecule perturbation
Association: gene-small molecule associations by differential expression of gene following small molecule perturbation
Measurement: gene expression by L1000 assay

Increased expression (136):
1060P11.3, ABHD4, ADM, AKAP17A, AKR1B10, AKR1C1, AKR1C2, AKR1C3, ALDH3A1, ANKRD10, ANKRD12, ANXA1, ARMCX3, ASNS, ATF3, ATP6V1G1, BAG3, BIK, BTAF1, CHIC2, CHORDC1, COL15A1, CSGALNACT1, CTSL, CXCL8,
CYP1B1, CYTH1, DDIT3, DDIT4, DKK1, DNAJB1, DNM1L, DNTTIP2, DUSP1, EGR3, EMP1, F3, FASTKD5, FOSL1, FOXD1, FXYD3, GABPB1, GADD45B, GARS1, GCLC, GCLM, GEM, GLA, GSR, GULP1,
HERPUD1, HMOX1, HNRNPD, HSPA1A, HSPA6, HSPB8, HSPH1, HTATIP2, ID1, IDE, IFRD1, INPP4B, IRS2, KLF10, KLF4, KRT5, LAMTOR3, LBH, LCN2, LEF1, LIMS1, LTF, MAFF, MAGEB2, MAP1LC3B,
MBNL2, ME1, MIR22HG, MLLT11, MORC4, MT1M, MTSS1, MUC5B, MYCN, NAMPT, NAV3, NEAT1, NFATC1, NKX3-1, NPL, NQO1, NR0B1, NR4A2, NTRK2, NUP58, NUP98, PIR, PLAUR, PPP1R15A, PSAT1,
RIOK3, RIT1, RND3, RNMT, RSRP1, S100A2, S100A8, S100A9, S100P, SERPINB2, SERPINE1, SERPINH1, SERTAD2, SFN, SFRP4, SIK1, SLC30A1, SLC7A11, SLPI, SNAI2, SPP1, SRGN, STOM, TBP, TBPL1,
TCN1, TGFBI, TIPARP, TNC, TNFAIP3, TRIM16, TXNL1, TXNRD1, UBE2A, UPF3B, ZMIZ1

Decreased expression (66):
- ALDH5A1 (aldehyde dehydrogenase 5 family member A1)
- ERBB4 (erb-b2 receptor tyrosine kinase 4)
- LOC100505650
- LGALS4 (galectin 4)
- ISOC1 (isochorismatase domain containing 1)
- CES2 (carboxylesterase 2)
- SORL1 (sortilin related receptor 1)
- FABP7 (fatty acid binding protein 7)
- HLF (HLF transcription factor, PAR bZIP family member)
- POSTN (periostin)
- PCSK1 (proprotein convertase subtilisin/kexin type 1)
- LMO3 (LIM domain only 3)
- FHL1 (four and a half LIM domains 1)
- HIGD2A (HIG1 hypoxia inducible domain family member 2A)
- TPI1 (triosephosphate isomerase 1)
- PRUNE2 (prune homolog 2 with BCH domain)
- PXDN (peroxidasin)
- SLC1A1 (solute carrier family 1 member 1)
- DMD (dystrophin)
- PAPSS2 (3'-phosphoadenosine 5'-phosphosulfate synthase 2)
- ERBB2 (erb-b2 receptor tyrosine kinase 2)
- TSPAN12 (tetraspanin 12)
- ITGA3 (integrin subunit alpha 3)
- NTAN1 (N-terminal asparagine amidase)
- ERBB3 (erb-b2 receptor tyrosine kinase 3)
- PYCARD (PYD and CARD domain containing)
- RFTN1 (raftlin, lipid raft linker 1)
- GPC4 (glypican 4)
- MAN1A1 (mannosidase alpha class 1A member 1)
- RPS6KA1 (ribosomal protein S6 kinase A1)
- SDC2 (syndecan 2)
- ARHGAP29 (Rho GTPase activating protein 29)
- GPM6A (glycoprotein M6A)
- RARRES2 (retinoic acid receptor responder 2)
- EFNB3 (ephrin B3)
- KCNMA1 (potassium calcium-activated channel subfamily M alpha 1)
- DGKZ (diacylglycerol kinase zeta)
- B3GNT1
- TNFSF10 (TNF superfamily member 10)
- FARP1 (FERM, ARH/RhoGEF and pleckstrin domain protein 1)
- ARMCX2 (armadillo repeat containing X-linked 2)
- PROM1 (prominin 1)
- CXADR (CXADR cell adhesion molecule)
- CHRDL1 (chordin like 1)
- TUBB (tubulin beta class I)
- COL3A1 (collagen type III alpha 1 chain)
- FABP4 (fatty acid binding protein 4)
- NEBL (nebulette)
- FXYD6 (FXYD domain containing ion transport regulator 6)
- SDC1 (syndecan 1)
- CMAHP (cytidine monophospho-N-acetylneuraminic acid hydroxylase, pseudogene)
- NR2F6 (nuclear receptor subfamily 2 group F member 6)
- CTNND1 (catenin delta 1)
- TUBA1A (tubulin alpha 1a)
- DHCR24 (24-dehydrocholesterol reductase)
- HLA-DQA1 (major histocompatibility complex, class II, DQ alpha 1)
- EPS8L2 (EPS8 signaling adaptor L2)
- CYP2A6 (cytochrome P450 family 2 subfamily A member 6)
- PMM2 (phosphomannomutase 2)
- ENO1 (enolase 1)
- IL17RB (interleukin 17 receptor B)
- RFNG (RFNG O-fucosylpeptide 3-beta-N-acetylglucosaminyltransferase)
- CRYBG1 (crystallin beta-gamma domain containing 1)
- PEG10 (paternally expressed 10)
- PCLO (piccolo presynaptic cytomatrix protein)
- SLC25A1 (solute carrier family 25 member 1)
